Experiment: VDR KO MOUSE GSE2421 CREEDSID GENE 2719 DOWN
Species: Mus musculus (genes given as human orthologs)
Database: ChEA3 benchmark signatures
Content: genes that go down after a single transcription factor is knocked out, knocked down or overexpressed (GEO study)

Genes (222):
RPL10 NDUFS7 VPS28 RILPL2 COX5A COX7A2L TPT1 EEF2 H3-3A PSMB3 RPL3 LAT2 GPR137B GDF15 NDUFS3 FAU SCARB2 CALR BAX FIS1 PDGFA GAPDH FXYD5 MCFD2 CSF2RBP1
IGSF6 CXCL9 S100A11 CTSA STT3B RPN1 SPCS2 EMP3 SAMHD1 RENBP ATP6AP2 IFITM3 TPP1 RAMP1 GOT1 SDHB MROH1 LGALS3 SELENOF CTNNB1 MT1A NDUFA13 RPL12 CD74 ITGAX
GPNMB COLGALT1 PSMB5 LAMTOR3 ITGB2 NIBAN2 LAMP1 LRPAP1 PGD HSPA5 PSMD2 ATP5MC1 HEXA NPC2 HOPX CD300LF TNIP1 PSMC3 PTMA TIMM8B CLEC7A TGM2 RAB7A CTSH PABPC1
HIPK2 MICOS10 P4HB ACOD1 LY86 ZBED5 VPS26A RPL14 RNH1 TBXAS1 ACTG1 SLC25A5 SPCS3 SLC38A1 RPL23 RPS8 ALAS1 LDHA ATP6V0D1 UBA52 COX5B VDAC2 GDF3 ELP1 COMT
HIGD2A ATP6V1E1 LILRB4 ATP6V1G1 PLK2 CEBPB FKBP2 PSMB6 COXFA4 RPL6 NDUFA8 UQCR11 C1QBP GBP2 TPI1 RPL4 ALDOA SEC61G CD82 CD9 PPT1 CSTB RPL41 CD52 CYBA
IFNGR1 TECPR1 FLNA TMSB10 GM2A SRI TENT5C ATP5MC3 SLC11A1 TMEM14C ILK POLR2L ATP6V0E1 GNG12 COX6C PLD3 SGK1 LRP1 PSAP MINDY1 CTSD PEBP1 NDUFA1 GBA1 RPL23A
ATP5F1E MFGE8 IRF8 JDP2 HNRNPF NDUFB3 UQCRH CTSB ANPEP COX6A1 ESYT1 SCPEP1 TOM1 AAMP RPL28 TALDO1 ATP5F1C LAPTM5 ETFB MIF ARHGDIA COPS9 MYL6 ELOVL1 HINT1
GABARAPL1 LGMN EIF3D IDH1 CHCHD10 TKT COX4I1 CD274 TREM2 PLXND1 ATP6V1F PRDX5 CRIP1 FABP4 HGSNAT NEAT1 PPIB LITAF C3 MPC1 DNMT3A RAC2 ANXA4 CFL1 RPS7
COX6B1 MSRB1 PLA2G7 CCRL2 SBDS SLAMF8 CTSZ ATP5F1B ATP5PF RACK1 IL18BP EVL NAGA NDUFC1 CERK NPC1 ATP6V1C1 RPS5 HVCN1 TMBIM6 NME2 UQCR10
